# Erythromycin-1500 mg/kg in CMC-Rat-Liver-3d

Organism: Rattus norvegicus
Source: Enrichr library DrugMatrix
Set type: genes differentially expressed in rat or human cells and tissues after a compound
Resource: https://ntp.niehs.nih.gov/drugmatrix/

Up-regulated or higher (312):
P4hb, Polg, Rpl12, Pcbp1, Nedd4l, Chka, RGD1565157, Rps8, Fos, Plpp2, Rack1, Arl1, Akap4, Mif, Slc25a25, Atp5f1d, Coq9, Ctsf, Shfl, Gk, Tcea3, Cavin3, Perp, Fkbp1a, Etf1,
Hnrnpm, Cstb, Comtd1, Srsf11, Tfrc, Ran, Gstt3, Ugt2b15, Rps19, Zc3h15-ps3, Xylb, Tmed9, Hspa8, Serpina3n, Sat2, Tm4sf4, Dpp7, Alas1, Prdx1, UGT1A6, Slc2a2, Cxxc5, Rbbp7, Hp, Os9,
Ces1e, Ppp4r3a, Use1, Dusp3, Src, Rps3a, Asgr2, Dnaaf9, Grhpr, Mbl1, Ethe1, Mxd4, Fuca1, Tmem176a, Klf6, Plg, Btg2, Cyp8b1, Atp5f1c, Rfc1, Cfi, Hmgcr, C2, Rpsa, Rps10,
Clta, Fam120a, Ugdh, Ier2, Mrps12, Zfp36, Psma6, Sc5d, Chmp5, Serpina10, Cyb5a, Gsta2, Acaa1b, Ets2, G6pc1, Rps6, Acta2, Bcap31, Anpep, Chpt1, Smpdl3a, Emc3, Cyp3a23-3a1, Gabarap, Smad5,
Dpp4, Tgoln2, Idi1, Chchd3, Gpnmb, Acsm2, Myh9, Slco1a1, Nme2, Atosa, Zfp36l2, Igfbp2, Adi1, Rpl23, Stbd1, Azgp1, Mtss1, Diaph1, Proc, Yipf1, Hmgn1, Gdf15, Sdf4, Ninj1, Lgals3,
Cept1, Nupr1, Cpeb4, Nrbp2, Mrfap1, Ccs, Mal2, Abcc2, Uap1l1, Rpl10, Tmed2, Jun, Plin3, Insig2, Osgin1, Dram2, Apoa5, Psmb4, Ammecr1l, Wsb2, Mtarc2, Pon2, Plbd2, Pdia5, Zfp36l1,
Mpc1, Hebp1, Ifrd1, Abhd17c, Atp5mc2, Rps15, Csad, Slc22a1, Arf4, Rpl32, Lamtor2, Stard10, Lrp11, Pnrc1, Dab2ip, Rps11, Atf3, Akr1a1, Gstm1, Pxmp2, Akr1d1, Hsd3b7, Ccdc47, Net1, CES5,
Hexa, Wbp2, Ebpl, Reep6, Dnpep, Stradb, Ei24, Apoa1, Slc38a2, Pold4, Ephx1, Cyp2c6, Degs1, Depp1, C13h1orf115, Pgrmc1, Clu, Tprg1l, Akr7a3, Ctsl, Lamp1, Arl8b, Rmnd5a, Cd74, Sdcbp,
Myadm, Hprt1, Dsp, Rnf139, Aldh6a1, Lhpp, Septin2, Enc1, Nlgn2, Nipsnap3a, Hmga2, Ndfip1, Tpt1, Lamp2, Retsat, Ap2m1, Cdh1, Gck, Stt3b, Rps20, Canx, Id2, Reln, Wfdc2, Cr1l,
Aox1, Hnrnpk, Herpud1, Tgif1, Cyp3a18, Marchf6, Cd63, Uqcrh, Icam1, Rps7-ps20, Rnf130, Orm1, Tubb4b, Uba2, Cltc, Atp6v0b, Adora3, Anapc5, Rdh10, RGD1564906, Rps5, Cpn1, Sorbs1, Pabir1, Glmp,
Serpina11, Ubl3, Atp1b1, Rpl39, Selenow, Prkd3, Man1a1, As3mt, Cyp7a1, Prelid1, Rpl10a, Chac1, Cyp1a2, Tgm2, Tmt1a, Btf3, Zeb1, Lurap1l, Rpl6, Fth1, Esd, Hspa5, Col18a1, Vegfa, Nfe2l2,
Pacc1, Gadd45a, Slc27a2, Ece1, Nr1h4, Sult1b1, Apoa2, Cyp2e1, Fmo3, Mrpl17, Npm1, Bkgd, Tmem134, Sik1, Rbp1, Apoe, C1s, Pts, Tacr1, Rpl35a, A2m, Selenof, Kdelr2, Pttg1ip, Clk4,
Acsl3, Havcr1, Fabp7, Fbxw5, Mgp, Secisbp2l, Hpn, Serpina7, Manba, Emc10, Eif4a1, Paics

Down-regulated or lower (288):
Msrb1, Pcca, Acad8, Tbca, Apcs, Tst, Lypla1, Uqcrc2, Farp2, Xpo7, Gnpnat1, Acads, Acox2, Baat, Ldhd, Shmt2, Hadh, Ftcd, C9, Eif2s1, Popdc2, Hsd17b10, Rdh16, Chdh, Tcp1,
Rdh7, Mat1a, Fabp1, Tsku, Plac8, Smim14, Lrp1, Pgap6, Slc19a2, Pgam1, Cbs, Pc, Gjb1, Macrod1, Itih3, Ndufb5, SULT1C1, Txn1, Tmed7, Cisd3, Rcl1, Urod, Eci3, Psmb10, Aadac,
Pemt, Ehhadh, Tsc22d1, Ndufv2, Eef2, Hao2, Slc39a4, Mrpl15, Atp5mc3, Slc10a1, Timm8a1, Pitpnb, Ldha, Mcee, Abcc6, Aadat, Nipsnap1, Dhrs1, Amacr, Hmgcs1, Cpq, Pccb, Stat2, Fasn, Pgk1,
Pfdn5, Sdhb, Srd5a1, Ctss, Cd302, Il33, Yrdc, Ube2l6, Adhfe1, Bola1, Macroh2a1, St3gal6, Ssna1, Oaf, LOC120101643, Sert1, Itpa, Mrpl11, Prph, Hrg, Trap1, Mtarc1, Dcxr, Adh1c, Mgst1,
Abat, Cxcl12, Cnppd1, Me1, Pah, Acadl, Prdx4, RGD1565889, Glul, Rps17, Mrpl28, Aifm1, Hsd17b2, Prodh1, Psmb7, Uso1, Slco2b1, Gadd45gip1, Ca3, Klkb1, Acsl1, Cisd1, Sds, Cox5a, Ndufs2,
Clp1, Sult2a1, Scp2, Mtch2, Mrpl18, Ahcy, Enpep, G0s2, Pnpt1, Nudt4, Cycs, Jagn1, Gls2, Hal, Cyp2c11, Ppa1, Acat1, Cpt2, Alb, Slc39a8, Carhsp1, Ccl6, Ibsp, Spcs3, Nrep,
Cdo1, Mrps24, Ndufa5, Cyp2f4, Fahd1, Echdc1, Ppif, Serpina3m, C1qa, Enpp2, Apoc1, Copz1, Otc, Psmb3, Cmbl, Ivd, Pecr, Bckdhb, Nsdhl, Papss2, Mrpl16, Lipc, Dpys, Map2k5, Lias,
Gpat4, Tmem205, Aspg, Smpd1, Mst1, Stac3, Ldhal1, Napa, Mlycd, Fgb, Mgat3, Isca2, Fads1, Prodh2, Nubp1, Vtn, Phlda3, Slc25a10, Khk, Egfr, Kmo, Fbp1, Serpina3c, Lcat, Serpind1,
Tmpo, Abcb11, Aldh3a2, Furin, Cdc50a, Slc22a7, Eif5, RGD1309362, Rnase4, Clpx, Coq3, Psma5, Sephs2, Zfhx4, Pnp, Sdc2, Gbe1, Alad, Sult1e1, Cyp51, Lman1, Cpb2, Puf60, Amfr, Akr1c14,
Mogs, Spp2, Gnmt, Acadvl, Jpt2, Rarres2, Echs1, Mrps16, Acaa2, Alas2, Cyp2a2, Dexi, Clec4f, Hacl1, Ankrd13c, Gsta3, Ppp1r3c, Hspe1, Slc25a30, Mrpl32, Inmt, Hsd17b6, Csrp1, Atp5po, Nr0b2,
Sumo3, Ttn, Cox7b, Nit2, Fbxo9, Tram1, Hadhb, Immt, Fetub, Gldc, Psmd4, Adipor2, Itih4, Cideb, Upb1, Mdh1, Acadm, Glod5, Ces1c, Cp, HSD3B, F10, Gfm1, Ang, LOC100910973,
Dio1, Cyp4f6, Fads2, Auh, Atp5f1a, Pon1, Pdcd6ip, Selenop, Kynu, Ctsh, Pmpca, Med1, Serping1
